Balsalazide (sodium hydrate)_HT-29
Homo sapiens, Harmonizome dataset Tahoe Therapeutics Tahoe 100M Perturbation Atlas

Balsalazide (sodium hydrate) perturbation in HT-29 cell line (Tahoe Therapeutics)

Set type: drug perturbation
Association: gene-drug perturbation associations by differential expression of gene following drug perturbation
Measurement: gene expression by RNA-seq

Increased expression (100):
- LMO7 (LIM domain 7)
- SMAD3 (SMAD family member 3)
- TNFRSF21 (TNF receptor superfamily member 21)
- EXT1 (exostosin glycosyltransferase 1)
- TXNRD1 (thioredoxin reductase 1)
- EZR (ezrin)
- NTN4 (netrin 4)
- BCL2L1 (BCL2 like 1)
- HIVEP2 (HIVEP zinc finger 2)
- PDZD8 (PDZ domain containing 8)
- CTBP2 (C-terminal binding protein 2)
- ARHGAP23 (Rho GTPase activating protein 23)
- PICALM (phosphatidylinositol binding clathrin assembly protein)
- PDLIM5 (PDZ and LIM domain 5)
- STK24 (serine/threonine kinase 24)
- IGF2BP2 (insulin like growth factor 2 mRNA binding protein 2)
- ST3GAL1 (ST3 beta-galactoside alpha-2,3-sialyltransferase 1)
- SLC7A11 (solute carrier family 7 member 11)
- ARHGEF12 (Rho guanine nucleotide exchange factor 12)
- MYH9 (myosin heavy chain 9)
- SLC2A1 (solute carrier family 2 member 1)
- ARHGAP29 (Rho GTPase activating protein 29)
- NCEH1 (neutral cholesterol ester hydrolase 1)
- ATXN1 (ataxin 1)
- ROCK2 (Rho associated coiled-coil containing protein kinase 2)
- NFAT5 (nuclear factor of activated T cells 5)
- MYO1E (myosin IE)
- FAT1 (FAT atypical cadherin 1)
- DPP4 (dipeptidyl peptidase 4)
- ASAP1 (ArfGAP with SH3 domain, ankyrin repeat and PH domain 1)
- ITPRID2 (ITPR interacting domain containing 2)
- TJP1 (tight junction protein 1)
- GPRC5A (G protein-coupled receptor class C group 5 member A)
- FHL2 (four and a half LIM domains 2)
- EPS8 (EGFR pathway substrate 8, signaling adaptor)
- ADGRG6 (adhesion G protein-coupled receptor G6)
- PITPNC1 (phosphatidylinositol transfer protein cytoplasmic 1)
- WWC1 (WW and C2 domain containing 1)
- ABTB2 (ankyrin repeat and BTB domain containing 2)
- PDE10A (phosphodiesterase 10A)
- LATS2 (large tumor suppressor kinase 2)
- CCNYL1 (cyclin Y like 1)
- GCLC (glutamate-cysteine ligase catalytic subunit)
- DST (dystonin)
- LCOR (ligand dependent nuclear receptor corepressor)
- NEDD4L (NEDD4 like E3 ubiquitin protein ligase)
- UTRN (utrophin)
- ANXA11 (annexin A11)
- AFF1 (ALF transcription elongation factor 1)
- VCL (vinculin)
- PPL (periplakin)
- RHPN2 (rhophilin Rho GTPase binding protein 2)
- MBNL1 (muscleblind like splicing regulator 1)
- CTNND1 (catenin delta 1)
- MYOF (myoferlin)
- SLC7A1 (solute carrier family 7 member 1)
- MBNL2 (muscleblind like splicing regulator 2)
- OSBPL10 (oxysterol binding protein like 10)
- VEGFA (vascular endothelial growth factor A)
- FOXO1 (forkhead box O1)
- EEF2 (eukaryotic translation elongation factor 2)
- CLIC5 (CLIC family member 5)
- PELI1 (pellino E3 ubiquitin protein ligase 1)
- MYEOV (myeloma overexpressed)
- ASAP2 (ArfGAP with SH3 domain, ankyrin repeat and PH domain 2)
- TBC1D8 (TBC1 domain family member 8)
- PGCKA1 (PDCD10 and GCKIII kinases associated 1)
- ESYT2 (extended synaptotagmin 2)
- SEPTIN9 (septin 9)
- KRT18 (keratin 18)
- KDM6A (lysine demethylase 6A)
- DIAPH1 (diaphanous related formin 1)
- PCBP2 (poly(rC) binding protein 2)
- SPTBN1 (spectrin beta, non-erythrocytic 1)
- ERRFI1 (ERBB receptor feedback inhibitor 1)
- SRRM2 (serine/arginine repetitive matrix 2)
- HIVEP1 (HIVEP zinc finger 1)
- SPRED2 (sprouty related EVH1 domain containing 2)
- SLTM (SAFB like transcription modulator)
- AKAP13 (A-kinase anchoring protein 13)
- PRR5L (proline rich 5 like)
- HSD17B2 (hydroxysteroid 17-beta dehydrogenase 2)
- PUM2 (pumilio RNA binding family member 2)
- YAP1 (Yes1 associated transcriptional regulator)
- RHEB (Ras homolog, mTORC1 binding)
- EPS8L1 (EPS8 signaling adaptor L1)
- MLLT3 (MLLT3 super elongation complex subunit)
- RPL3 (ribosomal protein L3)
- DSCAM (DS cell adhesion molecule)
- TES (testin LIM domain protein)
- MAL2 (mal, T cell differentiation protein 2)
- ARHGAP42 (Rho GTPase activating protein 42)
- TPM3 (tropomyosin 3)
- ATP2B1 (ATPase plasma membrane Ca2+ transporting 1)
- ACSL5 (acyl-CoA synthetase long chain family member 5)
- DHX15 (DEAH-box helicase 15)
- NFE2L2 (NFE2 like bZIP transcription factor 2)
- CHD7 (chromodomain helicase DNA binding protein 7)
- EEF1A1 (eukaryotic translation elongation factor 1 alpha 1)
- EIF4G2 (eukaryotic translation initiation factor 4 gamma 2)

Decreased expression (100):
- TPT1 (tumor protein, translationally-controlled 1)
- NDRG1 (N-myc downstream regulated 1)
- MYH14 (myosin heavy chain 14)
- KRT20 (keratin 20)
- ATP1B1 (ATPase Na+/K+ transporting subunit beta 1)
- CD55 (CD55 molecule (Cromer blood group))
- GMDS (GDP-mannose 4,6-dehydratase)
- PLOD2 (procollagen-lysine,2-oxoglutarate 5-dioxygenase 2)
- LAMA4 (laminin subunit alpha 4)
- SLC45A4 (solute carrier family 45 member 4)
- DIAPH2 (diaphanous related formin 2)
- GAPDH (glyceraldehyde-3-phosphate dehydrogenase)
- FRY (FRY microtubule binding protein)
- INTS6 (integrator complex subunit 6)
- CYP3A5 (cytochrome P450 family 3 subfamily A member 5)
- EGR1 (early growth response 1)
- NAALADL2 (N-acetylated alpha-linked acidic dipeptidase like 2)
- TMSB10 (thymosin beta 10)
- AHNAK (AHNAK nucleoprotein)
- PTMA (prothymosin alpha)
- PRELID2 (PRELI domain containing 2)
- SCD (stearoyl-CoA desaturase)
- SAMD12 (sterile alpha motif domain containing 12)
- PGK1 (phosphoglycerate kinase 1)
- MCL1 (MCL1 apoptosis regulator, BCL2 family member)
- KRT19 (keratin 19)
- SQSTM1 (sequestosome 1)
- LOC102724023 (glutamine amidotransferase class 1 domain containing 3B)
- HSP90B1 (heat shock protein 90 beta family member 1)
- DDX5 (DEAD-box helicase 5)
- AGR2 (anterior gradient 2, protein disulphide isomerase family member)
- CCSER1 (coiled-coil serine rich protein 1)
- SNTB1 (syntrophin beta 1)
- ANXA2 (annexin A2)
- JUN (Jun proto-oncogene, AP-1 transcription factor subunit)
- ZBTB20 (zinc finger and BTB domain containing 20)
- RPS24 (ribosomal protein S24)
- RPS6 (ribosomal protein S6)
- MMP7 (matrix metallopeptidase 7)
- ZSWIM6 (zinc finger SWIM-type containing 6)
- SLC12A2 (solute carrier family 12 member 2)
- HSPA5 (heat shock protein family A (Hsp70) member 5)
- AGAP1 (ArfGAP with GTPase domain, ankyrin repeat and PH domain 1)
- SDCBP (syndecan binding protein)
- LDHA (lactate dehydrogenase A)
- ASPH (aspartate beta-hydroxylase)
- ACACA (acetyl-CoA carboxylase alpha)
- PCED1B (PC-esterase domain containing 1B)
- GNGT1 (G protein subunit gamma transducin 1)
- ACTG1 (actin gamma 1)
- EXOC4 (exocyst complex component 4)
- MAML2 (mastermind like transcriptional coactivator 2)
- RPS3 (ribosomal protein S3)
- RPS12 (ribosomal protein S12)
- GNPDA1 (glucosamine-6-phosphate deaminase 1)
- KRT8 (keratin 8)
- LOC112694756 (uncharaterized LOC112694756)
- ARHGEF38 (Rho guanine nucleotide exchange factor 38)
- AEBP2 (AE binding protein 2)
- RPL23 (ribosomal protein L23)
- RPLP0 (ribosomal protein lateral stalk subunit P0)
- S100A10 (S100 calcium binding protein A10)
- S100A6 (S100 calcium binding protein A6)
- PRKCA (protein kinase C alpha)
- P4HA1 (prolyl 4-hydroxylase subunit alpha 1)
- DGKH (diacylglycerol kinase eta)
- TFRC (transferrin receptor)
- HNRNPA2B1 (heterogeneous nuclear ribonucleoprotein A2/B1)
- GOLGB1 (golgin B1)
- RPS8 (ribosomal protein S8)
- POF1B (POF1B actin binding protein)
- ID1 (inhibitor of DNA binding 1)
- GSN (gelsolin)
- NUFIP2 (nuclear FMR1 interacting protein 2)
- ADARB1 (adenosine deaminase RNA specific B1)
- MBD5 (methyl-CpG binding domain protein 5)
- RRBP1 (ribosome binding protein 1)
- FTL (ferritin light chain)
- LARP1B (La ribonucleoprotein 1B)
- ARHGEF28 (Rho guanine nucleotide exchange factor 28)
- KLF10 (KLF transcription factor 10)
- HMGCS1 (3-hydroxy-3-methylglutaryl-CoA synthase 1)
- ZMYND8 (zinc finger MYND-type containing 8)
- SPTAN1 (spectrin alpha, non-erythrocytic 1)
- SNX14 (sorting nexin 14)
- B2M (beta-2-microglobulin)
- CCDC91 (coiled-coil domain containing 91)
- DDIT3 (DNA damage inducible transcript 3)
- SPDYA (speedy/RINGO cell cycle regulator family member A)
- RPL13A (ribosomal protein L13a)
- NPC1 (NPC intracellular cholesterol transporter 1)
- IMMP2L (inner mitochondrial membrane peptidase subunit 2)
- CEACAM6 (CEA cell adhesion molecule 6)
- WASF2 (WASP family member 2)
- TRPS1 (transcriptional repressor GATA binding 1)
- CAPN8 (calpain 8)
- SLC16A3 (solute carrier family 16 member 3)
- RPL34 (ribosomal protein L34)
- SLC38A2 (solute carrier family 38 member 2)
- FNDC3B (fibronectin type III domain containing 3B)
